# LJP007 HCC515 24H-NVP-BGT226-1.11

Organism: Homo sapiens
Source: Enrichr library LINCS L1000 Chem Pert
Set type: genes differentially expressed after treatment with a drug or compound
Resource: https://clue.io/

Up-regulated or higher (179):
ABCA5, ABCC3, ABHD4, ALDH2, ALDH3B1, AMDHD2, ANKRD12, ARL8B, ATF4, ATP2B1, ATP9A, BAG1, BRD8, CA12, CAMLG, CBLB, CCDC93, CCN2, CCNB1IP1, CCNG2, CD24, CD52, CDIPT, CDK19, CDKN1C,
CFD, CLEC11A, CNPPD1, COCH, COL2A1, CPD, CPM, CPT1A, CRIP1, CRISP3, CTDSP2, CTSA, CYP1B1, DDIT3, DEPP1, DNAJB2, DNAJC12, DUSP3, EGR1, EIF4B, ENPP2, EVI2A, FAM50A, FOXO3, FOXO4,
FXYD2, GAA, GAB2, GADD45A, GCC2, GCNT3, GNPDA1, GNS, GOLGA8A, GOLGA8H, GOLGB1, GPATCH8, GPNMB, GPX4, GRN, GSN, H1-0, HBP1, HDAC5, HMOX1, HNMT, HSD17B11, HTATIP2, IDS, IFRD1,
IGF1R, IL6R, ILK, INSM1, IRS2, ITGBL1, KDM3A, KIDINS220, KLF6, KLF7, KLHL24, KYNU, L1CAM, LAMA3, LAMP2, LETMD1, LOC399491, LUC7L3, MAP2K5, MCOLN1, MGAT4B, MGLL, MVP, MXI1, MYO6,
N4BP2L1, NDRG1, NEAT1, NEU1, NPC1, NPC2, NPIPA1, NR3C1, NUPR1, OFD1, OPTN, OSER1, P4HTM, PAPSS2, PDLIM5, PGGHG, PHF20, PHYH, PKD1P1, PLAAT3, PLCG2, PLIN2, PLPP3, POLD4, POLR1D,
RAB13, RAB4A, RAD9A, RAPGEF2, RB1CC1, RBKS, RBM47, RELB, RETREG2, RIOK3, RRAGC, RRAGD, SAT1, SELENOP, SERINC3, SFRP4, SHANK2, SIRT1, SLC16A6, SLC35E3, SLC38A6, SLPI, SNHG32, SOCS2, SPAG9,
SQSTM1, SRC, SRD5A1, SRRM2, STX1A, SULT1C2, SYBU, SYNE3, TAF1D, TBC1D15, TBC1D8, TGM2, THSD7A, TMC5, TMEM140, TPP1, TSC22D3, TSPAN4, TXNIP, UAP1L1, UBE2B, UBR2, UBR4, VAT1, VDR,
WASHC4, WDR13, WDTC1, ZCCHC14

Down-regulated or lower (141):
CDC45, PTGER4, UBE2L3, KRT19, PCCB, KLK10, MYH10, SORD, GJA1, ITM2A, PTPRZ1, LRP8, S100A9, GALNT3, FGFBP1, ITGA4, CNN3, NME4, BCHE, ALDH5A1, TACSTD2, C1QBP, ARL4C, PBK, LOXL2,
LMNB1, ZFPM2, PCLAF, ATP1B1, SGK1, DNAJC9, POLE2, HMOX2, CCL2, RANBP1, ACKR3, ME2, MCM6, SACS, SELL, NOLC1, MCM3, NRIP1, SMAD1, VCAN, TYMS, MCM10, RGS2, SYNGR1, H2AX,
ABCE1, DTL, TK1, SNX10, PDE4B, SLC16A1, KRT13, RRM2, ATAD2, MPZL2, HS3ST1, CCND2, PDAP1, CHIC2, DDIT4, SPRR3, ACAT2, HPRT1, ARHGDIB, CTPS1, TRIP13, FABP7, TF, AREG, SPARC,
LDHB, KCNJ16, LGALS3BP, IGL, RFC3, HIRA, ALDH1A3, CCNA2, PAICS, ABCF2, ALOX5, F2RL1, SKP2, MCAM, CPE, B4GALT6, GSTA4, TUBG1, HOPX, IGLL1, SMC2, CCNE2, PRNP, S100B, TFAP2C,
ZFP36L1, TFDP1, COL4A1, TRIB2, FEN1, DTX4, JCHAIN, DLC1, VSNL1, TUSC3, CKAP4, PRMT1, KCTD12, LMO2, EHD3, ITPKB, IGKC, LEF1, PCNA, EMP2, RAD23B, GINS1, COL1A2, COL4A5, RPS4Y1,
PHGDH, FABP5, PDGFRA, ANXA1, CDK1, IGFBP3, IL33R, DESI2, CDK2, ADAMTS1, TIGAR, RFC5, MYCBP, IARS1, ZWINT, MRPL16
